Gene set: LJP009 A375 24H-PD-0325901-10
Species: Homo sapiens
Database: Enrichr library LINCS L1000 Chem Pert
Set type: genes differentially expressed after treatment with a drug or compound
Resource: https://clue.io/

Up-regulated or higher (123):
- ENSA (endosulfine alpha)
- SELENOP (selenoprotein P)
- C3 (complement C3)
- KRT15 (keratin 15)
- CCDC92 (coiled-coil domain containing 92)
- TMT1A (thiol methyltransferase 1A)
- GSTA4 (glutathione S-transferase alpha 4)
- GBP2 (guanylate binding protein 2)
- MYLK (myosin light chain kinase)
- OLFM4 (olfactomedin 4)
- COL14A1 (collagen type XIV alpha 1 chain)
- OBSL1 (obscurin like cytoskeletal adaptor 1)
- ORAI3 (ORAI calcium release-activated calcium modulator 3)
- KAZN (kazrin, periplakin interacting protein)
- C1R (complement C1r)
- ARHGEF3 (Rho guanine nucleotide exchange factor 3)
- ST6GAL1 (ST6 beta-galactoside alpha-2,6-sialyltransferase 1)
- RETREG1 (reticulophagy regulator 1)
- METRN (meteorin, glial cell differentiation regulator)
- ATP9A (ATPase phospholipid transporting 9A)
- H1-10 (H1.10 linker histone)
- MLF2 (myeloid leukemia factor 2)
- ACKR3 (atypical chemokine receptor 3)
- SPATA20 (spermatogenesis associated 20)
- NEU1 (neuraminidase 1)
- MINDY1 (MINDY lysine 48 deubiquitinase 1)
- H1-2 (H1.2 linker histone, cluster member)
- GAS1 (growth arrest specific 1)
- PDCD4 (programmed cell death 4)
- TPP1 (tripeptidyl peptidase 1)
- C1S (complement C1s)
- REEP1 (receptor accessory protein 1)
- GPNMB (glycoprotein nmb)
- MAGED2 (MAGE family member D2)
- C1RL (complement C1r subcomponent like)
- EGFL6 (EGF like domain multiple 6)
- CFB (complement factor B)
- SLC67A1 (solute carrier family 67 member 1)
- LRP10 (LDL receptor related protein 10)
- TM7SF2 (transmembrane 7 superfamily member 2)
- CKB (creatine kinase B)
- ITPRID2 (ITPR interacting domain containing 2)
- PLXNB1 (plexin B1)
- MXRA5 (matrix remodeling associated 5)
- DECR1 (2,4-dienoyl-CoA reductase 1)
- RABAC1 (Rab acceptor 1)
- HMG20B (high mobility group 20B)
- MVP (major vault protein)
- PRDX2 (peroxiredoxin 2)
- MATN2 (matrilin 2)
- PRAF2 (PRA1 domain family member 2)
- H1-0 (H1.0 linker histone)
- DUSP1 (dual specificity phosphatase 1)
- CYBA (cytochrome b-245 alpha chain)
- BBLN (bublin coiled coil protein)
- FOSL2 (FOS like 2, AP-1 transcription factor subunit)
- VWA5A (von Willebrand factor A domain containing 5A)
- SULT1A1 (sulfotransferase family 1A member 1)
- EFNA1 (ephrin A1)
- SHTN1 (shootin 1)
- ATP1B1 (ATPase Na+/K+ transporting subunit beta 1)
- PBXIP1 (PBX homeobox interacting protein 1)
- IRF9 (interferon regulatory factor 9)
- GOLPH3 (golgi phosphoprotein 3)
- RNASET2 (ribonuclease T2)
- NRCAM (neuronal cell adhesion molecule)
- ERBB2 (erb-b2 receptor tyrosine kinase 2)
- SCAND1 (SCAN domain containing 1)
- HLA-E (major histocompatibility complex, class I, E)
- CCNG2 (cyclin G2)
- BTG2 (BTG anti-proliferation factor 2)
- JUND (JunD proto-oncogene, AP-1 transcription factor subunit)
- CP (ceruloplasmin)
- MEF2C (myocyte enhancer factor 2C)
- KYNU (kynureninase)
- ERBB3 (erb-b2 receptor tyrosine kinase 3)
- SOX2 (SRY-box transcription factor 2)
- FCGBP (Fc gamma binding protein)
- TMEM45A (transmembrane protein 45A)
- H2BC12 (H2B clustered histone 12)
- OSR2 (odd-skipped related transciption factor 2)
- UCP2 (uncoupling protein 2)
- DBI (diazepam binding inhibitor, acyl-CoA binding protein)
- CLCN3 (Cl-/H+ antiporter 3)
- SOX4 (SRY-box transcription factor 4)
- WFDC2 (WAP four-disulfide core domain 2)
- H2BC5 (H2B clustered histone 5)
- NME3 (NME/NM23 nucleoside diphosphate kinase 3)
- WDTC1 (WD and tetratricopeptide repeats 1)
- SFXN3 (sideroflexin 3)
- NFKBIA (NFKB inhibitor alpha)
- HMOX1 (heme oxygenase 1)
- FOSB (FosB proto-oncogene, AP-1 transcription factor subunit)
- LCN2 (lipocalin 2)
- NUPR1 (nuclear protein 1, transcriptional regulator)
- PEG3 (paternally expressed 3)
- PYCARD (PYD and CARD domain containing)
- CRYAB (crystallin alpha B)
- GALNT7 (polypeptide N-acetylgalactosaminyltransferase 7)
- ST6GALNAC2 (ST6 N-acetylgalactosaminide alpha-2,6-sialyltransferase 2)
- OS9 (OS9 endoplasmic reticulum lectin)
- DDR1 (discoidin domain receptor tyrosine kinase 1)
- NIPSNAP1 (nipsnap homolog 1)
- SCRG1 (stimulator of chondrogenesis 1)
- LTBP3 (latent transforming growth factor beta binding protein 3)
- PDLIM4 (PDZ and LIM domain 4)
- CFI (complement factor I)
- PLAAT4 (phospholipase A and acyltransferase 4)
- IFITM1 (interferon induced transmembrane protein 1)
- H2AC6 (H2A clustered histone 6)
- DHRS1 (dehydrogenase/reductase 1)
- ELP1 (elongator acetyltransferase complex subunit 1)
- CHI3L1 (chitinase 3 like 1)
- VAT1 (vesicle amine transport 1)
- FOXO4 (forkhead box O4)
- CAMLG (calcium modulating ligand)
- SULT1A2 (sulfotransferase family 1A member 2)
- HCFC1R1 (host cell factor C1 regulator 1)
- CYFIP2 (cytoplasmic FMR1 interacting protein 2)
- CCL2 (C-C motif chemokine ligand 2)
- PTN (pleiotrophin)
- SSPN (sarcospan)
- PYGL (glycogen phosphorylase L)

Down-regulated or lower (121):
MAD2L1, TMPO, RRM1, TIPIN, YKT6, RAN, UPP1, CD24, HMGA2, PLIN2, SCML1, PBK, DKC1, CD36, PAICS, FABP5, DTL, FGFR1, BAZ1A, DUSP6, CKS2, EIF5, GINS2, PPAT, ENO1,
EIF1AX, POLE2, SPRY4, CEMIP2, MICAL2, NOLC1, PTX3, S100A9, MTHFD2, HJURP, CENPU, TFRC, HSPH1, GINS1, FABP4, RFC3, COTL1, SLC20A1, TOP2A, FEN1, TRIP13, MRTO4, ENPP2, RGS17, DSCC1,
SYNCRIP, AREG, DEK, TYRP1, FANCI, TSPYL5, CD52, HELLS, G0S2, MCM10, SRM, CHORDC1, PPIF, CST1, FOSL1, MCM4, CCNA2, MAFF, TMEM97, POLR3K, PHLDA2, STK17A, CDK1, UBE2C, FBN2,
BIRC5, KIT, CCND1, BAG3, NOP56, HSP90AA1, DUSP4, HSPA8, HES1, KIF14, TNFRSF11B, CENPN, CDC20, TYMS, SPRY2, PLK1, PHLDA1, FCN1, EIF4EBP1, NFIB, AK4, HSPD1, ARHGDIA, TLR4, NETO2,
EXO1, IER3, GTPBP4, TCL1A, IARS1, PKN2, RRM2, NPTX1, FZD10, EFHD2, CCT2, SLCO4A1, PNP, NUSAP1, MELK, SFRP1, CYP3A5, GGH, CKS1B, SNRPA1, CCNE2
